MYC (DataSet_03_177)
Homo sapiens, KnockTF

Method: differential expression after knockdown or knockout of a transcription factor or cofactor; direction is not given

Most changed genes, in the source's order (500):
SLC6A14, ZBED2, SNRPN, RIT2, TAAR1, PRR9, RBPMS2, OSCP1, LRRTM4, DEFB127, COX7B2, ARMCX1, KRTAP3-1, KIF24, NKX6-2, UPK3A, HOATZ, FLG2, DEFB114, POU1F1, COLEC12, LMO1, SHISA6, S100A9, NUP210L,
HMX2, C8orf48, IFI44L, VTCN1, BARX1, KRT24, BBOX1, PRSS35, ASB17, PLA2G7, NAP1L3, SLFN11, SCGB2A2, MIR646HG, TIGD7, IGSF5, CPO, ZNF157, ZNF300, EDARADD, ZC3H11D, LPA, TLR1, HYDIN, LRRC18,
INHBE, SOHLH2, LOC100132891, ADAM32, VAT1L, FXYD4, CD69, UGT2B17, VWC2, RIPPLY2, FSCB, LOC100129620, OR1A1, COL6A3, SPACA3, SORCS3, GALNTL6, CCDC70, KRT6A, LINC01554, CHI3L2, TCF24, IGFL1, STARD9, OXGR1,
ACTL9, CD226, MSTN, MMRN1, CCDC190, SPMAP1, ODAD4, SYT14, ZNF732, RASGRP1, MRPL45P2, CRB2, SOST, MYH4, POPDC2, TRPM2, FCGR1BP, ODAM, SOX18, LOC100129917, SPMIP2, RBP2, CSTL1, KCNJ2, MAP3K15,
FSD2, TAC1, APCDD1, SPATA1, PTX3, KRTAP4-12, CD160, SLC47A1, IGFL2, ADGRG2, CFAP107, XKR4, RDH8, ZNF563, NKX2-2, ZNF137P, SPRR3, COMP, CYP2C19, SLFN12, HTR2B, C19orf73, CDH18, DNAJB7, PDCL2,
TGIF2LY, SMR3B, IL7, SLC16A4, ZNF674, ANKRD1, ABHD8, CYP7A1, DEFB108B, THEM5, CST1, MRGPRX3, BMP15, GMPR, MXRA5, AA06, OR8D2, CLC, GREM1, CFAP20DC, GBP6, MPPED2, PDC, WDR64, HCST,
DLX5, SPATA22, MAS1L, REN, GABRA6, PCSK1, COL15A1, CCDC146, CHL1, SNAI1, DUSP15, HLA-DPB2, MS4A6E, LRRC37BP1, SLC17A8, ASB2, ZFPM2, GJB1, STYXL2, LRRC10B, TXLNB, ABCD2, SERPINF1, LAG3, FAM131C,
GC, GAGE1, FCRL4, EPHX4, KIR3DL1, BRS3, CLEC3A, FLJ13224, SERPINB11, ZNF80, IL12RB2, TAS2R4, EGFLAM, CNTN3, SHANK1, FREM3, PLD6, HCK, OR2C3, NPY1R, LHX8, ZNF605, NOG, LRIT1, CCDC191,
TM4SF20, FBXW4P1, CCDC160, TMEM200A, GAS2, TTLL2, MNDA, SUN3, TMPRSS11B, NKAPP1, MPIG6B, BNC1, GFI1, ZCCHC24, PON1, C11orf40, LCE1B, DPP10, SLC17A6, MPZ, CEACAM8, NEK10, GUCY2F, RNF217-AS1, GTSF1,
CITED4, CDHR3, ICAM5, FMO1, VCAM1, UCN, HOXC10, SLC26A3, RACGAP1P1, NDRG4, PKIG, DPY19L2P2, TMEM71, LVRN, SLC46A3, SNCB, NLRP11, TM6SF1, CTTNBP2, RFPL3S, IL2, TEX12, CYTIP, IDO2, SH3PXD2B,
RNF5, LOC100128288, APLP1, RNASE1, TRIM72, SLC25A21, GLOD5, PABPC5, MBL2, GAS2L2, HTR5A, GCG, EDN2, GNGT1, SPATA9, ZSWIM5, SPINK13, P2RY14, NPPB, NOD2, GVINP1, SCGB1D2, BMF, DCAF12L2, RCAN2,
CNPY1, FAM43A, MIA2, ARSA, FOXS1, DSG1, FGL1, ASB16, GKN2, DPY19L2P3, KRTAP9-9, DAPK2, HCRTR1, SLC25A41, MYL2, RXRG, NRSN2, SMARCD3, SLC13A1, NAALADL2, KCNU1, ST6GALNAC2, KCNJ1, C3AR1, KCNH8,
RNASE2CP, CLEC4F, ASB15, TDRD9, PIRT, CXCL10, MPEG1, HAVCR1, PLSCR2, PARP15, ALPP, FRMD7, TRIM71, CXCL9, DGKI, ANXA6, CHRNB4, OR2F2, RASL12, PXT1, GZMA, IRX1, CAPN14, PCDHB5, AGTR2,
SNTN, NKX2-3, MYBPC3, RAB37, RAI2, IL17F, KRT23, TRPV4, CYP4X1, SDC3, SCGB1D1, A1BG-AS1, CCNA1, CBLN3, BIRC7, ABCA17P, KRT35, CLEC2B, CYMP, LPAR4, NRN1, EGF, CDHR1, TDRG1, FGF13,
LIM2, CNBD1, PRB4, MAMDC2, LOC100289473, WBP2NL, IL20, TCEAL2, LEFTY1, VN1R1, SIRPD, PSTPIP1, WFDC13, DCDC2, LOC402160, PSAPL1, RPE65, ZDBF2, SPAG17, HTR1F, SLC6A9, NXPH1, GPX7, NPY, SPDYA,
SLC5A2, SPZ1, STBD1, CETN1, ZBBX, AS3MT, TAS2R40, ABCA13, RLBP1, SNAI2, PLIN4, CLDN8, MEOX1, ADAMTSL5, PANX3, IGFBPL1, FABP2, CLIC2, SAGE1, RASGRP4, KRTAP13-1, ADH1A, NLGN4Y, SVOPL, CSMD3,
CLCA1, IPCEF1, SPMIP4, KANK3, ZNF595, OR1A2, VSNL1, NPTX2, TCEAL7, CFHR4, ZC3H12D, LYVE1, IP6K3, ZDHHC8BP, MRGPRX4, GPRC6A, ZNF625, NT5M, SLC16A14, H3C11, ALX4, CES5A, POU5F1P4, PCDHA9, GHR,
NME5, CBY3, PLA2G3, APLN, POU5F2, SASH3, SLC10A1, SOX8, KCNJ8, SSTR5, PPEF2, SLIT2, LOC400891, GARIN6, GPC3, IYD, IL17RE, MORC1, BCORP1, MLNR, ATP1B2, TUBB2B, TCN2, KIAA0408, BTNL2,
FCN1, PTGS2, PCDHB9, ATAD3C, ILDR2, ZNF208, TRPC3, PAEP, WFDC12, SPMAP2, CDC14C, INSM2, TMEM98, MS4A14, LOC284379, CNTNAP3, AMELY, LHFPL4, KLHL31, ZSWIM4, UCN2, KCNC1, ZNF415, CHIT1, LOC400654,
CCDC87, LOC100294145, RFX6, SLC10A4, IRGM, EMX2, PTGFR, SYT1, HSF5, HHAT, TSPOAP1, C14orf132, RAD21L1, DPY19L2P4, CD300LF, PNPLA1, TAAR2, SFTA3, PLBD1, DNASE2B, P3H3, CACNG1, KRTAP1-1, ZNF287, RTN4RL2
